Organism: Homo sapiens
Source: Enrichr library Microbe Perturbations from GEO
Set type: genes differentially expressed after infection
Resource: http://www.ncbi.nlm.nih.gov/geo/

Up-regulated or higher (252):
ACADVL, ACTG2, ADAM29, ADAMTS9-AS2, ADH1C, AGER, ALDH2, ALPP, ANKRD7, ARL6IP5, ATG13, ATP1B1, ATP5F1C, ATP5F1E, ATP5IF1, ATP5ME, ATP5MJ, ATP5MK, ATP5PO, BASP1, BEX3, BTF3, C15orf62, C2CD5, CA4,
CAMK2A, CARD16, CCN2, CD99, CDC25A, CEACAM7, CHKB, CKS2, CLRN3, COL6A3, COLCA1, COX6B1, COX7A2, COX7C, COXFA4, COXFA4L3, CSRP3, CST2, CUTA, CXCL14, CYAT1, DBI, DBPHT2, DLL1, DMBT1,
DNAJC27, DUSP2, DUT, DUXAP9, DYNLL1, EDF1, ELOA3P, ERN1, FABP1, FAM3D, FCGBP, FER1L5, FLJ23865, FLJ32790, FOXF1, FSCB, FTL, GGCT, GMNN, GPR52, GPX4, GUCA2A, GUCA2B, H2AC19, H2AZ1,
H4C3, HEBP1, HMGB1, HMGN1, HNRNPH1, HNRNPH3, HOXA5, HSD11B2, ID2B, IFITM2, IGHA2, IGHG2, IGLL3P, IGLV2-11, IGLV2-23, IL27, IL4, INKA2-AS1, IRF2BPL, ITM2B, KLHL3, KLK11, KRT5, L1CAM, LASP1,
LBR, LDHB, LEKR1, LHFPL3-AS2, LINC00564, LINC00929, LINC01118, LOC100287349, LOC100287598, LOC100507443, LOC101928304, LOC101929241, LOC220729, LOC338963, LOC440028, LOC728825, MALAT1, MEIOB, MICOS10, MIF, MIR1244-3, MIR4500HG, MIR663AHG, MKNK2, MMP12,
MRPS33, MS4A12, MT1E, MT1F, MT1H, MT1HL1, MT2A, MTNR1A, MXD3, MYO5C, NACA, NBPF10, NBPF14, NBPF15, NDUFA1, NDUFA12, NDUFB1, NDUFB2, NDUFB3, NDUFB6, NDUFS5, NDUFS6, NME1-NME2, NPIPB5, NRARP,
OLFM4, OPHN1, PABPC3, PARK7, PCK1, PDLIM1, PFDN5, PHF13, PJA1, PLAT, POSTN, PPDPF, PPTC7, PRDX5, PTMA, PTMAP5, PTTG1, RAG2, RGS1, RGS2, RHCG, RHEB, RHPN2, RIBC2, RNF149,
RPL13AP6, RPL17, RPL22, RPL24, RPL27, RPL28, RPL29, RPL35, RPL36, RPL36A, RPL38, RPL41, RPL5, RPL6, RPL7A, RPL8, RPS11, RPS13, RPS16, RPS17, RPS19, RPS21, RPS23, RPS25, RPS26,
RPS3, RPS6, SCP2, SELENOP, SLC12A2, SLC20A1, SLC26A3, SLC2A3, SLC30A10, SNAP47, SNHG5, SNHG6, SNHG8, SNORD116@, SNRPD3, SNRPG, SOX21, SPCS1, SPHK2, SRP14, SSR4, ST6GALNAC1, STARD7, STRAP, TBCA,
TFF3, THAP9-AS1, TMA7, TMEM176A, TMEM95, TMSB10, TMSB4X, TOMM7, TRHR, TRMO, TRPC5, TSPAN13, TSPAN8, TST, TUSC8, UBL5, UQCR11, UQCRB, UQCRH, UQCRQ, VPS9D1-AS1, YPEL5, YWHAG, ZNF331, ZNF425,
ZNF443, ZNF622

Down-regulated or lower (348):
LINC00052, MIR21, MAPK6, NHEG1, LYSMD3, HERPUD1, TMOD4, GOLT1B, ASPNAT, MORC3, WBP1L, ISG20, IL13RA2, RSAD2, VCAM1, RPL9, JCHAIN, ANXA2, CARD10, AARS1, GLUL, RND3, ANXA5, PITPNB, CDKN1A,
EEF2, NRAS, PARP4, TIMP1, CCL4, NT5C3A, LOC399900, ERO1A, S100A16, CAP1, ARL6IP1, EIF3I, EGR1, EIF4A1, SEMA4B, ADRA1B, TAF7, DDX21, HK1, SDCBP2, XCL2, MT-ND3, NINJ1, SELE, VDAC2,
EIF1, SPINK1, MMP10, BRICD5, NFKB1, UGDH, UPP1, SLC25A3, HLA-E, CD59, DRC3, PLPP3, GRAMD2B, TNFAIP3, F12, CAPN8, GAPDH, UBA2, ANXA3, GATAD1, PLAU, NFKBIZ, ENO1, EIF5, N4BP1,
KLF4, HNRNPK, NOTCH4, MANF, NABP1, ERVV-1, NAMPT, TMED7, SERTAD1, PLIN2, FST, TIFA, GBP3, GCH1, CCDC187, REXO1L1P, PRNP, C7, IFNG, CD69, LOC729658, ARL8B, CFD, JOSD1, MCL1,
TRIM22, PLS1, PLAUR, FERD3L, CFL1, TAP1, CLCA1, CXCL1, SQOR, MIR155HG, SAMD4B, CLCA4, FTH1P5, RAN, XPOT, ANXA1, CXCL2, BAZ1A, ANXA2P2, PRDX1, SLC7A11, PTX3, PGAM1, C3, GARS1,
SLC6A14, IARS1, GBE1, PIGA, MUC2, SRP19, C17orf58, ADORA2A-AS1, NCOA7, NOS2, ERRFI1, PNP, TMEM9B, DNAJB11, BNIP3, BACH1, DDIT4, LOC100505937, CMPK2, DPM1, ABHD17C, CXCL9, FAT1, GRM7, GZMB,
SLC4A8, IL1R2, IDO1, PSMB9, NR4A2, EIF4H, BNIP3L, RIPK2, CA2, ITGA2, KDM7A, DUOX2, TFPI2, IFIT2, VMP1, PSMA6, HIF1A, EPHA2, CA1, CD93, BAG3, LIF, PARP14, NLRC5, MMP3,
ZNF165, EIF4A3, CLIC1, IER3, BCAS2, CCND3, UBD, MAP2K1, PABPC4, STX18-AS1, TMBIM1, IL7R, TMPRSS2, HSPB1, MOB3A, PDCD10, FOS, HLA-B, UAP1, PMAIP1, VIP, CXCL3, CEACAM1, ARL5B, ANKRD22,
TNFAIP8, WDR45B, RLF, ALOX12P2, CLVS2, RAB5A, ZNF267, SPCS2P4, MGAT4EP, IFIT3, STAT1, CHD1, CREM, PCBP1, IRS2, CLDN6, CSRNP1, MIR22HG, GPR171, GCNT3, GPRC5A, SLC3A2, MTHFD2, PDIA6, CTSS,
AKAP12, HYOU1, TRIB3, FEM1C, HLA-C, LAMB3, TNFRSF21, EMP1, DCAF6, F3, ARCN1, MAL2, ARFGAP3, IRF1, CD55, STC1, IGFBP3, TP53BP2, NDRG1, EFNA1, LAP3, ARF4, MIS12, TXNRD1, ITLN1,
SLC38A2, PFKFB3, PPA1, VESTAR, CTSL, RPLP0, RAB21, LINC00856, MTCH1, MMADHC, CXCL10, MT-ND4, SELENOK, SIRT1, SPRR2G, MMP14, HBB, ATP13A3, MCUB, SLC7A5, SERPINB1, LDHA, SPARCL1, DUSP5, OSTC,
RBM4, ITGAV, GBP1, PNRC2, WARS1, DCLRE1A, TUBB6, LITAF, ACTR3, SNX9, GBP2, TUBA1C, LGMN, RMDN3, SNHG7, PSMC6, HSPA5, ZNF264, BZW1, DKFZp434L192, HLA-A, KLF11, SSR2, CCL2, LOC100289049,
PLSCR1, DTX3L, LOC100288985, MMP1, GAGE5, KYNU, RND1, CX3CL1, TM4SF1, ACTG1, ZG16, RAI14, LOC100128175, EIF2S2, MT-ND2, MUC13, XDH, TVP23B, TNFSF10, PTGS2, LAMC2, LOC100510500, VCY, DNAJA1, APOLD1,
BIRC2, DNAJB9, IL6, E2F4, BATF2, C1RL-AS1, TNFAIP6, CXCR4, CXCL8, SGK1, SELENOS, SDCBP, C1orf105, C6orf62, HLA-F, FLNB, CXCL11, NFIL3, FHL2, BDKRB1, ASS1, PRR23E, TRIM15

Gene list: Lactobacillus plantarum (299v)_human_colonic intestinal explant tissue_GDS4548_microbe:200
Study: GDS4548
